CIP2A
Homo sapiens, Harmonizome dataset CM4AI KOLF21J CRISPRi Gene Perturbation Atlas

Set type: gene perturbation
Association: gene-gene perturbation associations by differential expression of gene A following perturbation of gene B
Measurement: gene expression by RNA-seq

Increased expression (297):
VWA7, TDRD1, GSG1, PSORS1C1, RAX, PIK3R6, SLC22A1, HPD, ZAR1L, TICAM1, OVOL1, ST18, GALR3, ENTPD8, TEKT5, DRICH1, BARX1, LCN10, LOC112694756, SELPLG, CFAP90, KLK5, GYS2, VILL, AGA-DT,
DNAI2, EIF4E1B, SLC43A1, CARD18, PLIN4, IL22RA2, TMPRSS11F, ALOX15, SIX6, FBXL8, COLEC10, NRROS, HLF, SLC5A8, CD160, SLC5A7, GFRA3, GJA3, CRB1, INHBC, TRIM17, GPR151, RYBP, AZGP1, SMIM3,
MROH1, MROH6, F2, NPIPA8, WNT8B, IL2RB, MBLAC1, CORO6, MPL, JCHAIN, MYO1G, GALR2, ASDURF, OR1L8, TMEM171, SLC22A13, TAS2R19, BMP8B, ARHGAP31, C6orf58, HSD3B2, FBLN7, SERF1B, CXCL2, CA7,
NOTUM, ZNF556, PDE7B, ECT2L, SPADH, MT4, OTOF, UNC93A, GPR35, TRPC7, FOXN4, TAF9B, TMPRSS6, BDKRB1, CYC1, CMKLR1, OR51M1, REP15, ERVW-1, PHF24, STING1, AKAP19, LOC114841035, SPMIP3, CIMAP1D,
LINC02798, H4C14, FYB2, ATP5MGL, PLPP7, JAML, PLAAT2, GPRASP3, GPAT3, POU2F3, ABCB11, CBLN3, FCER2, CLIP4, HPR, MAL, STAR, IFIT2, KLHL33, CCIN, PCDHA7, NARF, OR5H1, IZUMO4, SLC22A25,
NR1I3, OR2A14, LRRC71, PACSIN2, DDTL, HID1, PGA5, SAA1, CLDN23, ARMS2, PIWIL1, C6orf118, REC114, MYH13, TFEB, CPNE5, LRRC32, PCYT2, EMX2, IL21R, RIMS2, CAMK2B, OAZ2, MRAS, VWA3A,
IL19, COL17A1, PDZRN4, C20orf144, FAM135B, DNAJC11, HOGA1, AQP4, HP, BMX, NPPA, EBF1, CCDC154, FNDC9, KCNK3, NSUN6, NSUN5, ERICH6, KCNA6, CEBPE, TUBB, CTXN2, MXRA8, GLDC, NMBR,
MSMP, TSPAN19, RASA1, POU4F3, OSR1, KCNA4, IL24, TM4SF19, GBX2, TTC24, ADRA2A, ALDH3A1, DCXR, TAF4B, RIPPLY2, CRYBA4, CPA1, TPPP3, C7orf33, B4GALNT1, IP6K3, NT5C1B, GPR62, OR5B2, IDI2,
CISH, TCAP, ABCG8, CPLX3, IRX4, ICAM5, CACNG8, KCNK15, ANXA8, MSANTD1, HEPN1, TGM6, OTOGL, UBR5, CIB3, KCNH4, RTN4RL1, DBH, G6PC2, ZNF487, ASGR2, TMC3, MPP4, MAS1, SERTM1,
HES2, EMC2, FGF6, LCK, IL23R, BTBD16, CPLX1, NPR3, CHAD, TMIGD3, ZMYND12, DOC2B, CIDEA, PHOSPHO1, CHRM4, TDO2, EPO, DCAF12L2, FGF16, ALOX15B, MAPK14, FAM120B, CAMK4, ERICH1, AAK1,
RC3H1, GRK4, CPEB4, AIMP2, RPL17, CEP170, CTHRC1, IPCEF1, ICE1, PINX1, HPDL, SSBP4, BCL2L12, STUB1, TAX1BP1, MRPS2, SLC25A13, MIEF1, ERC1, DACT2, RAI2, C10orf95, SH2B1, CHCHD3, SUSD4,
BRD1, ISY1, TOR1AIP2, LXN, PLA2G7, NBPF14, SHPK, TRIQK, FSD1L, KYAT3, BAG2, COL21A1, NR2F6, CCT4, CKB, BRF1, MMS22L, P2RY1, NTMT1, MRPL32, GRIP1, GPX7

Decreased expression (165):
BBOX1, GTF2H1, DAPK2, DZIP3, EME2, BSN, TPM3, RPS6KC1, CASS4, NECAB1, SULT2B1, DNAJC28, CLCN7, GABPB2, MT1X, PSMD8, TOB2, JMJD7, WEE2, CAV1, TTBK1, COL28A1, ABCC2, TSSK6, LOX,
NPAS2, CIAO1, CCDC71L, MYL5, TMC2, NPY5R, PLD5, TNFAIP3, PHYKPL, TMEM74, ST8SIA4, EFEMP2, CSTF3, POLA2, SLC16A11, LRRC34, SLC25A40, BCS1L, DUSP10, ATXN7L3B, ASB14, SRP68, EFCAB8, UPK2, KCTD18,
AGPS, LIN9, BCL2L13, ZNF221, CHCHD2, OLFML1, DUSP9, BCCIP, IFT46, LRRC26, FNDC11, ZFTRAF1, ETFBKMT, DNAAF11, CIP2A, ABLIM1, ADAP1, ITGAM, LRRC19, FMO3, YRDC, PLCXD3, DCAF8, TANC2, KIAA0319L,
OVGP1, KCNS1, CPA2, PPOX, DIAPH1, RMDN3, ALKBH2, ANO9, OR2F1, COMMD1, PCDHGA1, TFF3, KCNMA1, TMPRSS2, MRM2, BAG1, TAMM41, RPS6KA3, ERC2, RNF181, KRI1, BMP8A, UBAC1, SNX4, BNIPL,
ZNF510, VWA1, NEURL2, ZNF331, ACSL6, TOX2, ARSL, G3BP1, MFSD2A, ATP7A, UTP4, GPR107, ABL1, ZCCHC4, CDC42EP5, MPV17L, SARS2, PCGF5, WDR5, F11R, CHMP2A, ARHGAP24, CEP290, ARID2, FABP6,
MPZ, YAF2, SOAT1, LSM2, SLC47A1, ZNF883, TEX30, BZW2, COX19, RUNX2, CCDC137, CCDC120, ECRG4, CTNNA1, ATP5PD, ANXA3, KRT10, BAX, ZNF836, CUL4B, WDR12, PPP1R18, TMEM213, TMEM255A, CYP3A43,
PVALEF, HLA-G, HSBP1L1, PGPEP1, VSIG1, EMG1, CRHR2, CHADL, PORCN, VWF, ZNF222, ADAMTS15, IFT70B, TYW5, CIB1
